Organism: Homo sapiens
Source: Enrichr library LINCS L1000 Chem Pert
Set type: genes differentially expressed after treatment with a drug or compound
Resource: https://clue.io/

Up-regulated or higher (108):
PLEKHH3, APMAP, ARG2, CACNG5, KRT84, ALG8, CHRNG, HLA-DRA, H2BC21, NTRK2, CD33, AGK, COLEC12, ALOX5AP, CCNA1, ADAP1, WSB1, ADCY9, GNL3L, SYK, GOLGA1, CTBP1, COL1A1, CGA, CASC3,
TMEM230, ESR1, UGCG, AP3S2, CD209, PSMB5, TBC1D31, TGFB2, ITGB5, CGREF1, EPHA3, DHRS12, ARID1A, ADAR, GREM2, CRYZ, COLQ, NOS3, EHD2, ARHGAP33, CDC20, CAPN10, FAM13B, AGL, CYP1A2,
USB1, TAF4, CCDC59, FMO2, TLCD3A, CLDN7, TRIM13, ZNF512B, C11orf71, ARID5B, HGF, CCL18, AQP1, NOP14-AS1, EI24, FBXW10B, FFAR2, GAA, CLEC4A, CFAP410, ACTG1, CUL4B, CCR9, NR3C1, SLC35A3,
PROS1, DHRS7, PTK2B, CTAGE11P, FAM53C, ETV2, KIF5C, PHKB, EPS8L1, DCTD, PCM1, AOX1, STUM, DGAT1, PGM1, ALDH4A1, CYP4A11, GLO1, COPZ2, CBLL1, CTRB2, CERS4, AFM, ART1, COPS7B,
DPT, DENR, RAB3GAP2, ATF4, PRCP, RAP1GAP, CDC14B, EMC7

Down-regulated or lower (92):
- LINC01565 (long independently transcribed non-coding RNA 1565)
- RETREG2 (reticulophagy regulator family member 2)
- GABRE (gamma-aminobutyric acid type A receptor subunit epsilon)
- CHST3 (carbohydrate sulfotransferase 3)
- ERC2 (ELKS/RAB6-interacting/CAST family member 2)
- ADRB1 (adrenoceptor beta 1)
- SSTR3 (somatostatin receptor 3)
- CALY (calcyon neuron specific vesicular protein)
- ZRSR2 (zinc finger CCCH-type, RNA binding motif and serine/arginine rich 2)
- CSRNP2 (cysteine and serine rich nuclear protein 2)
- ZPBP (zona pellucida binding protein)
- PRKCI (protein kinase C iota)
- ATF5 (activating transcription factor 5)
- PIGH (phosphatidylinositol glycan anchor biosynthesis class H)
- SPEN (spen family transcriptional repressor)
- RPL18 (ribosomal protein L18)
- DEPDC5 (DEP domain containing 5, GATOR1 subcomplex subunit)
- FKBP4 (FKBP prolyl isomerase 4)
- FOXO1 (forkhead box O1)
- CDC42 (cell division cycle 42)
- LAMA3 (laminin subunit alpha 3)
- MAN2B1 (mannosidase alpha class 2B member 1)
- NRXN2 (neurexin 2)
- ZNHIT1 (zinc finger HIT-type containing 1)
- CYLD (CYLD lysine 63 deubiquitinase)
- IPO9 (importin 9)
- SPINK2 (serine peptidase inhibitor Kazal type 2)
- EVA1B (eva-1 homolog B)
- PDIA6 (protein disulfide isomerase family A member 6)
- GNG5 (G protein subunit gamma 5)
- BAMBI (BMP and activin membrane bound inhibitor)
- KLHL21 (kelch like family member 21)
- AOAH (acyloxyacyl hydrolase)
- GDI2 (GDP dissociation inhibitor 2)
- SLC22A1 (solute carrier family 22 member 1)
- BLTP2 (bridge-like lipid transfer protein family member 2)
- CAPN1 (calpain 1)
- CDK1 (cyclin dependent kinase 1)
- PODXL (podocalyxin like)
- COPB2 (coat protein complex I subunit beta 2)
- TOP2A (DNA topoisomerase II alpha)
- CD58 (CD58 molecule)
- EIF4A1 (eukaryotic translation initiation factor 4A1)
- ADRB2 (adrenoceptor beta 2)
- PLXNA1 (plexin A1)
- ATP6V0C (ATPase H+ transporting V0 subunit c)
- AGGF1 (angiogenic factor with G-patch and FHA domains 1)
- CASP6 (caspase 6)
- MPP3 (MAGUK p55 scaffold protein 3)
- CTNNA1 (catenin alpha 1)
- GYG2 (glycogenin 2)
- IGHM (immunoglobulin heavy constant mu)
- IGFBP2 (insulin like growth factor binding protein 2)
- TRMT13 (tRNA methyltransferase 13)
- ITCH (itchy E3 ubiquitin protein ligase)
- DNASE2 (deoxyribonuclease 2, lysosomal)
- IGFBP1 (insulin like growth factor binding protein 1)
- MELK (maternal embryonic leucine zipper kinase)
- BTD (biotinidase)
- ARHGAP25 (Rho GTPase activating protein 25)
- DUSP4 (dual specificity phosphatase 4)
- DPF2 (double PHD fingers 2)
- SMYD3 (SET and MYND domain containing 3)
- ABCC6 (ATP binding cassette subfamily C member 6)
- MAP3K4 (mitogen-activated protein kinase kinase kinase 4)
- KRIT1 (KRIT1 ankyrin repeat containing)
- GP2 (glycoprotein 2)
- COMT (catechol-O-methyltransferase)
- RFX1 (regulatory factor X1)
- ZP2 (zona pellucida glycoprotein 2)
- AKAP13 (A-kinase anchoring protein 13)
- SIKE1 (suppressor of IKBKE 1)
- OLFML2B (olfactomedin like 2B)
- ZNF93 (zinc finger protein 93)
- ANGPT2 (angiopoietin 2)
- SLC38A6 (solute carrier family 38 member 6)
- HSPH1 (heat shock protein family H (Hsp110) member 1)
- CCND3 (cyclin D3)
- ATP6V0E1 (ATPase H+ transporting V0 subunit e1)
- LMX1B (LIM homeobox transcription factor 1 beta)
- DRAM1 (DNA damage regulated autophagy modulator 1)
- EED (embryonic ectoderm development)
- NRAS (NRAS proto-oncogene, GTPase)
- ZSCAN12 (zinc finger and SCAN domain containing 12)
- CD93 (CD93 molecule)
- RRN3 (RNA polymerase I transcription factor RRN3)
- SLC3A2 (solute carrier family 3 member 2)
- SESN1 (sestrin 1)
- DPP6 (dipeptidyl peptidase like 6)
- ITGA2 (integrin subunit alpha 2)
- C2 (complement C2)
- ABCC8 (ATP binding cassette subfamily C member 8)

Gene list: CPC011 A549 6H-wortmannin-10.0
